# RYR2

Organism: Homo sapiens
Source: Enrichr library LINCS L1000 CRISPR KO Consensus Sigs
Set type: genes differentially expressed after knockdown, knockout, mutation or overexpression of the named gene
Resource: https://maayanlab.cloud/sigcom-lincs/#/Download

Up-regulated or higher (244):
A2M, ABCA8, ACD, ACOX2, ADAT1, ADI1, ADO, AFP, AHR, AHSG, AKR1C2, AKR7A2, ALDH1A2, ANO1, ANPEP, AOC3, APOA1, APOB, APOD, ARHGEF4, ARNT2, ATAD2, ATG4B, BEX1, BID,
CA2, CALML5, CAMK2N1, CARS2, CAV1, CCNB2, CCNE2, CCP110, CCR7, CD93, CDC42, CHP1, CLC, CLIC5, COL15A1, COL4A5, COL6A1, COL6A2, COL6A3, COL9A3, CPOX, CPS1, CSF2RB, CTDSPL, CXCL12,
CYB5R2, CYBRD1, DAG1, DCLK1, DCN, DEGS1, DHCR24, DHDDS, DHRS3, DLK1, DLX2, DNAJA3, DPYD, DSN1, EEF1A2, EGR2, EIF5A, ELOVL5, EMILIN1, EML1, EMP2, ENPP2, EPHX1, EPS8, ERLIN1,
ESPL1, FASN, FEZ1, FGG, FN1, FNBP1, FSCN1, FST, GNAS, GNG5, GOLM1, GPC3, GPR183, GPX4, GRB7, GREB1, GSTM3, GULP1, HAL, HEY1, HLA-DPA1, HLA-DQA1, HOMER2, HOXB2, HOXB6,
HSPG2, ICAM2, IFI44, IFI44L, IFI6, IGSF3, INSM1, ISG15, ITIH5, ITPRID2, JCHAIN, KAZN, KCNG1, KIF20A, KIF2C, KYNU, LAMA4, LAMP5, LDOC1, LEF1, LEPR, LGALS3BP, LPAR1, LPL, LRIG1,
LRRN3, LTBP3, LUM, LY6E, MAF, MAGEA12, MAGEA3, MAGEA6, MBNL1, MCM2, MDK, MEIS2, MFAP2, MGLL, MLPH, MOXD1, MRPL20, MS4A3, MSLN, MSMB, MSX1, MUC16, MX1, NADK, NCAM1,
NCAPD3, NEFH, NID1, NID2, NPY1R, NR2F2, NRN1, NRP1, NUTF2, NVL, NXF3, ORM1, OSR2, OXA1L, P4HB, PALMD, PBX3, PCOLCE, PDGFC, PDPK1, PDZRN3, PEG3, PENK, PER3, PIEZO2,
PIP4K2A, PLAT, PLOD1, PMP22, POPDC3, PPIC, PPP3CA, PRDX2, PRIM1, PTN, PTX3, PYGB, QKI, RAB33A, RAB38, RBP1, REEP1, RER1, RGS1, RGS3, RNF144A, RNH1, ROBO1, RPS6KA2, RRP12,
RTN1, S100P, SCG2, SCG5, SDF4, SELL, SEMA3B, SEMA3C, SERINC5, SERPINA3, SEZ6L2, SFRP1, SLC6A14, SLCO3A1, SLIT2, SLPI, SNAP25, SOBP, SOX11, SPARC, SRGN, SRPX, ST18, STK39, STMN2,
SYBU, TBC1D8, TENT5A, TFAP2C, TFDP1, TKT, TMSB15A, TNS1, TPPP3, TSPAN15, VCL, VPS37C, WNT5A, WWTR1, XPNPEP1, ZEB1, ZIC1, ZNF512B, ZW10

Down-regulated or lower (238):
CTSO, ABHD17B, SPRR3, TRIM22, GALNT14, COL11A1, TNFSF10, RAPGEF2, GSTT1, RC3H2, GATA6, HMOX1, GBP2, STX3, FRS2, HMGCS2, VOPP1, PTPRD, OGT, SLC39A8, LGALS4, EDNRB, PYCARD, CTSB, SCAF11,
HOXC10, LYN, CRHBP, SAT1, BTG2, SLC2A3, PTPN4, CXCL10, COPS7A, CD79B, CAPG, TUFT1, GNA13, TLE5, KRT15, RCHY1, SEL1L3, PTER, GCH1, REG1A, DSG3, CCDC88A, SLC38A1, SIK1, TSPAN6,
MGAT2, RAB15, MBP, CST1, IDO1, CKS2, KRT19, ZNF195, BBOX1, VAMP2, GZMA, KCNJ16, IKBKE, S100A8, B3GNT2, PRR7, HMGB1, NFKBIE, RHOB, MTCL1, KRT6A, CALB1, CCN2, RHOH, CYP27B1,
CCT2, ZSCAN18, NAPG, TGFBR2, ENPEP, ELL2, ABCB1, DMTF1, PDZK1IP1, DLG1, TRAPPC8, FGD6, MMP12, ALDH8A1, ZNF395, CASP10, NLK, MAP7, RABGAP1L, TNFRSF11B, YPEL5, SPINT2, COXFA4L2, SGPP1, KRT18,
CD59, MXRA7, RIT1, LIPG, EPCAM, ANGPTL4, F12, PLS1, FABP7, KLF2, ENC1, CGRRF1, SLAMF7, MEF2C, INHBA, KLF10, KRT13, KCNJ15, NOX1, CA11, TGIF1, OPCML, BHMT2, IKZF1, IGFBP4,
SH2D2A, SLC44A4, TMEM176B, TNFAIP6, GPX2, CD81, IL32, ISG20, ALDH3A1, SATB2, NMD3, PLCB4, GALNT3, ACOT13, HIPK3, ADM, FLI1, JUP, PAK1, CCN1, NRXN2, DNAJB9, BAMBI, RALA, FABP5,
BAZ2B, TRIM38, LASP1, CLCN3, AEBP1, MSN, SELENOP, INPP5D, PIK3CA, LBH, CXCL9, TXNDC9, NMRK1, RSRC2, F2RL1, KPNA4, MMP7, CITED2, RAB11FIP1, CXCL5, HSPA2, HDDC2, KANSL1L, TENM1, NFE2L3,
FOXA2, OGA, OLFM1, SCN3A, SPINK4, CRYAB, ZBED2, ASXL2, DSP, ITGA6, KRAS, RGS13, TXNIP, ECM1, GAL, ALDH1A1, PRKD2, PTK2, PAWR, FGFBP1, TBL1XR1, PDK4, MSRB2, SPRR2B, RXYLT1,
ZNF165, CXCL11, SPRR1B, SERPINB5, TUSC3, TNS3, TNNT1, HSPA14, SH3TC1, HMGCS1, BHMT, MMP9, GSAP, FBXL5, DUSP14, EGLN1, YES1, CDKN2A, AKR1B10, LRRC59, TMPRSS11E, ANKRD36, NPR3, ATP6V1B2, EZR,
EHF, TFF3, TMEM176A, AMACR, SYNE1, SLC17A3, CP, S100A2, CD9, SLC1A3, AKAP13, PERP, OSBPL10
